Gene list: LJP005 HS578T 3H-HG-5-113-01-10
Species: Homo sapiens
Database: Enrichr library LINCS L1000 Chem Pert
Set type: genes differentially expressed after treatment with a drug or compound
Resource: https://clue.io/

Up-regulated or higher (28):
RAP2A, ID2, IGF1, BIN1, PSMD10, SELENOP, CPT1A, PTCH1, DDIT4, DUSP2, SLIT2, PENK, CXCL13, CEACAM5, MAGEA6, GAS1, XIST, SRGN, ANKRD10, SLC26A2, COL4A6, UQCRH, RAMP1, ASCL1, CDH11,
DNAJC12, MAGEA3, FBLN1

Down-regulated or lower (41):
- ACSL1 (acyl-CoA synthetase long chain family member 1)
- ADM (adrenomedullin)
- ADRB2 (adrenoceptor beta 2)
- ALOX5 (arachidonate 5-lipoxygenase)
- ANXA1 (annexin A1)
- ARHGAP29 (Rho GTPase activating protein 29)
- ARHGDIB (Rho GDP dissociation inhibitor beta)
- CA2 (carbonic anhydrase 2)
- CAMK2N1 (calcium/calmodulin dependent protein kinase II inhibitor 1)
- CCNA2 (cyclin A2)
- CD36 (CD36 molecule (CD36 blood group))
- CD44 (CD44 molecule (IN blood group))
- CRYBG1 (crystallin beta-gamma domain containing 1)
- CTSZ (cathepsin Z)
- DEGS1 (delta 4-desaturase, sphingolipid 1)
- DKK3 (dickkopf Wnt signaling pathway inhibitor 3)
- DUSP14 (dual specificity phosphatase 14)
- EDN1 (endothelin 1)
- EIF5A (eukaryotic translation initiation factor 5A)
- ERBB2 (erb-b2 receptor tyrosine kinase 2)
- FABP7 (fatty acid binding protein 7)
- FOSL1 (FOS like 1, AP-1 transcription factor subunit)
- GADD45A (growth arrest and DNA damage inducible alpha)
- GADD45B (growth arrest and DNA damage inducible beta)
- GIMAP6 (GTPase, IMAP family member 6)
- KCNJ16 (potassium inwardly rectifying channel subfamily J member 16)
- KRT15 (keratin 15)
- MPO (myeloperoxidase)
- MYC (MYC proto-oncogene, bHLH transcription factor)
- PDGFC (platelet derived growth factor C)
- PECAM1 (platelet and endothelial cell adhesion molecule 1)
- PFKP (phosphofructokinase, platelet)
- PLK2 (polo like kinase 2)
- RIN2 (Ras and Rab interactor 2)
- RORA (RAR related orphan receptor A)
- SDC4 (syndecan 4)
- SELL (selectin L)
- SNX10 (sorting nexin 10)
- SPARC (secreted protein acidic and cysteine rich)
- TM4SF1 (transmembrane 4 L six family member 1)
- YWHAE (tyrosine 3-monooxygenase/tryptophan 5-monooxygenase activation protein epsilon)
